Organism: Homo sapiens
Source: Enrichr library LINCS L1000 Chem Pert
Set type: genes differentially expressed after treatment with a drug or compound
Resource: https://clue.io/

Up-regulated or higher (86):
ABCC3 ACSL5 ADCY9 APOD AQP3 ARID5B ARMCX2 ATP9A BBLN BST2 BTG2 C14orf132 C1R C1RL C1S CA12 CAMK2N1 CAPG CD55 CDH11 CEMIP2 CHI3L1 COL6A3 CPD CTSA
CXCL13 CXCL14 CYBA DDX17 DENND2D EGR3 EPHA3 ETV1 FBP1 FCMR FUCA1 GDF15 GRAMD2B HLA-DMA HOXA5 HSPB8 HTRA1 IGFBP3 IGFBP5 IGL LITAF LTBP3 MAN1C1 MAPK13 MOXD1
MSRB2 MUC1 MVP MX2 NDN NR4A2 PAM PAPSS2 PENK PIK3C2B PLAAT4 PLIN2 PTCH1 RBM47 RHOBTB3 RNASET2 RPS6KA2 SCPEP1 SELENBP1 SELENOP SEMA5A SLC2A10 SLC67A1 SOBP ST3GAL5
TBL1X TCIM TCN1 TMT1A TNC TPBG TPP1 TRIM2 UCP2 WFDC1 WLS

Down-regulated or lower (39):
- ARG2 (arginase 2)
- BCAT1 (branched chain amino acid transaminase 1)
- BMAL2 (basic helix-loop-helix ARNT like 2)
- BUB1B (BUB1 mitotic checkpoint serine/threonine kinase B)
- CAVIN1 (caveolae associated protein 1)
- CCNA2 (cyclin A2)
- CCNB1 (cyclin B1)
- CCNE2 (cyclin E2)
- CDC6 (cell division cycle 6)
- CENPU (centromere protein U)
- CHAC1 (ChaC glutathione specific gamma-glutamylcyclotransferase 1)
- CTBP2 (C-terminal binding protein 2)
- CYBB (cytochrome b-245 beta chain)
- DEK (DEK proto-oncogene)
- DNMT3B (DNA methyltransferase 3 beta)
- DTL (denticleless E3 ubiquitin protein ligase adapter)
- FHL1 (four and a half LIM domains 1)
- GINS2 (GINS complex subunit 2)
- GJA1 (gap junction protein alpha 1)
- KCTD12 (potassium channel tetramerization domain containing 12)
- KLHL7 (kelch like family member 7)
- MAD2L1 (mitotic arrest deficient 2 like 1)
- MFAP5 (microfibril associated protein 5)
- MICAL2 (microtubule associated monooxygenase, calponin and LIM domain containing 2)
- MYBL1 (MYB proto-oncogene like 1)
- NUAK1 (NUAK family kinase 1)
- NUSAP1 (nucleolar and spindle associated protein 1)
- OIP5 (Opa interacting protein 5)
- PAFAH1B3 (platelet activating factor acetylhydrolase 1b catalytic subunit 3)
- PBK (PDZ binding kinase)
- PDHX (pyruvate dehydrogenase complex component X)
- PEA15 (proliferation and apoptosis adaptor protein 15)
- POLE2 (DNA polymerase epsilon 2, accessory subunit)
- RAD51AP1 (RAD51 associated protein 1)
- RRM2 (ribonucleotide reductase regulatory subunit M2)
- THBS1 (thrombospondin 1)
- TPM1 (tropomyosin 1)
- TUBB6 (tubulin beta 6 class V)
- WT1 (WT1 transcription factor)

Gene list: LJP006 A375 24H-dasatinib-0.04
